# MCF7 MESNA 1ΜM 24H

Organism: Homo sapiens
Source: Enrichr library Sciplex Drug Perturbation Signatures 2025
Set type: genes differentially expressed after treatment with a drug or compound
Resource: https://jaspar.elixir.no/

Up-regulated or higher (500):
ABCC3 ABI1 ABL1 ACAP2 ACTG1 ADAM15 ADAM17 ADAMTS19 ADAT1 ADGRV1 AEBP2 AGFG1 AK7 AKAP9 AKR1C2 ANKS1A ANXA2 ANXA7 AP1S3 AP2M1 AP2S1 AP3D1 AP5S1 APBB2 APPBP2
APRT ARID3A ARID4B ARL6IP1 ARPC1B ARPP19 ARRDC1 ASAP2 ASTN2 ATAD2 ATMIN ATP1B3 ATP2A2 ATP5F1A ATP6AP1 ATP6V0D1 ATXN1 AUP1 BASP1 BAZ1A BCAS3 BCAS4 BCL9L BDH1 BDP1
BLM BMPR1B BRCA1 BRD3 BUD31 CACNA1C CADM1 CALCR CALM1 CALM2 CAMK2G CAMSAP2 CANX CAPN1 CAPNS1 CAPZA1 CBL CBX3 CBX5 CCDC85C CCM2 CCND1 CD81 CDC14A CDC42BPB
CDC73 CENPN CERT1 CFAP97D1 CHLSN CHPF CLASP2 CLOCK CLTC CNNM2 COBLL1 COG3 COIL COP1 COX4I1 COX6B1 COX8A COXFA4 CPNE3 CRABP2 CRCP CTNNA1 CTNND2 CTTN CTTNBP2NL
CUEDC1 CUX1 CYP20A1 DDX24 DENND4A DENR DGCR2 DIAPH1 DIAPH3 DICER1 DIP2C DLG5 DNAJC5 DNMBP DNPEP DPP3 DPYD E2F7 ECHS1 EDA EEF1A2 EEF1D EEF2 EIF2AK1 EIF3I
EIF4G2 EIF4G3 ELF2 ELK4 ELOB ELOF1 EML4 EPB41L2 EPHA4 ERBB4 ERC1 ERC2 ERGIC3 ESF1 ESR1 EXD3 EXOC2 FAF1 FAM120A FBXO11 FBXW11 FGD4 FGF12 FGF13 FKBP4
FLNA FLNB FLOT2 FOXK2 FOXP4 FRMD5 FTH1 FUS GABPB1 GAPDH GCH1 GDE1 GEMIN5 GLRA3 GNAS GNB2 GOLGA2 GOLGB1 GPAA1 GPC6 GPR157 GSE1 GSTCD HACD2 HACD3
HDLBP HECTD1 HELLS HERC1 HERC4 HID1 HIPK1 HMGN1 HNRNPAB HNRNPR HNRNPU HRNR HS2ST1 HS6ST3 HSP90AA1 HSP90AB1 HYOU1 IARS1 IGFBP4 INPP5A INTS2 IREB2 IRS1 ITGA3 ITGB4
KARS1 KCMF1 KCTD3 KMT2A KNL1 KPNA4 KPNB1 KRT19 KRT8 LAMA5 LAMC1 LARGE1 LARP4B LASP1 LEO1 LGALS12 LGALS3 LITAF LMF2 LOC112694756 LRP1B LRRC1 LRRC41 LRRFIP1 LRSAM1
LUZP1 MACF1 MACROH2A1 MARCHF6 MBD5 MBNL1 MBOAT7 MCC MCM10 MCM4 MCM7 MED12 MED12L METTL9 MGMT MIB1 MIS18BP1 MLXIP MOSMO MPRIP MTHFD1L MYL12A MYL12B MYL6 MYO1E
MYO5C MYOF MYRIP MZT2A NAV1 NCAM2 NCAPG2 NCKAP5 NCOR2 NEK11 NFATC3 NFE2L1 NHERF1 NHSL3 NOLC1 NR3C1 NRDC NRF1 NSMCE2 NT5C2 NUP107 OGDH OS9 P4HB PA2G4
PABPC1 PBRM1 PBX1 PCBP2 PCDHB16 PCLAF PDIA5 PDXK PFKL PGCKA1 PHF21A PIAS1 PIK3C2B PIK3R1 PITPNC1 PKM PKN2 PKP4 PLCB1 PLK2 PLXDC2 PMEPA1 PNKP POLA1 POLG2
POLR1D POM121 POTEF PPDPF PPIP5K2 PPM1L PPP1CA PPP2R5E PPT1 PRDX4 PREX1 PRKAR2A PRKCA PRKCSH PRKD2 PRMT1 PRNP PROC PROSER2 PRPF3 PRR14L PRRC2C PRXL2A PSD3 PSMA7
PSMB4 PSMB5 PSMD14 PSMD4 PSMD6 PTMS PTPN11 PTPN12 PTPN13 PTPN2 PTPRF PTPRG PTTG1IP PURA PXDN R3HDM2 RAB11FIP1 RABEP1 RACK1 RAD51C RAN RARA RBCK1 RBFOX2 RBM3
REST RET RETREG3 REV3L RHOA RHOBTB3 RHPN2 RMND1 RNF24 RPL15 RPL18A RPL19 RPL23 RPL23A RPL27 RPL28 RPL32 RPL35A RPL37A RPL39 RPLP0 RPLP1 RPN1 RPS10 RPS14
RPS15 RPS16 RPS17 RPS18 RPS19 RPS20 RPS27 RPS28 RPS3 RPS5 RPS7 RPS8 RRM2B RUBCN S100A11 SARS2 SCAMP3 SEC24B SEC31A SEC63 SENP5 SET SETD2 SFTPA2 SH3D19
SH3GLB2 SH3RF1 SHARPIN SHISA9 SHTN1 SIL1 SIPA1L3 SLC12A2 SLC12A9 SLC25A5 SLC35B1 SLC3A2 SLC4A7 SLC6A4 SLC7A2 SLC7A6 SLC9A7 SLF2 SNF8 SON SOS2 SPDEF SPOPL SRFBP1 SRP54
SRP72 SRRM2 SRSF3 ST3GAL1 STAU1 STC2 STK38 STRBP STRN3 STUB1 SYDE2 SYNCRIP SZRD1 TAOK1 TASOR TBC1D5 TCF12 TENT2 TERF2IP TFAP2C TFF3 TFG TGOLN2 THOC2 TK1
TLK2 TM7SF2 TMED3 TMEM64 TMEM87A TNRC6C TOP1 TP53BP1 TPD52 TPI1 TPM3 TRIM37 TRIO TRIP12 TSC2 TSC22D2 TTC3 TTC7B TUBA1B TUBB TUBGCP4 TXLNG TXNRD1 TYK2 U2AF2
UBE2D2 UBE2M UBE3C UBL4A UGDH UIMC1 USP34 VAV3 VPS53 VPS72 WAC WNK2 WWOX XBP1 XIAP XRCC2 YIPF4 YWHAB YY1 ZCCHC7 ZNF217 ZNF292 ZNF804B ZSWIM6 ZZEF1

Down-regulated or lower (500):
ABCC5, ABHD12, ACBD6, ACSL3, ADCY1, ADGRG6, ADIPOR2, AFF1, AFF4, AGAP1, AGO3, AHCYL2, AHNAK, AK1, AKR1E2, ANK3, ANKLE2, ANKRD17, ANXA4, AP3B1, APOD, AREG, ARFGEF3, ARHGAP21, ARHGEF10L,
ARHGEF12, ARID1A, ARID1B, ARID2, ARID4A, ARIH1, ARMCX5-GPRASP2, ASPM, ATG10, ATL2, ATP2B1, ATP5MF, ATP9A, B4GALT1, BBX, BICDL2, BICRAL, BMP7, BRD4, BRIP1, BST2, BZW2, CACUL1, CASK, CAV1,
CCDC170, CCDC7, CCDC85B, CCNY, CCSER1, CD47, CD99L2, CDK13, CDK19, CDV3, CELSR1, CEP170, CEP350, CERS6, CFLAR, CHD1L, CHD4, CHD6, CHD9, CIZ1, CLIC4, CLSTN1, CLSTN2, CLTA, CMIP,
CNIH4, CNKSR3, CNOT2, COG5, COL4A5, COPA, COX19, COX6C, CPT1A, CREBBP, CRIM1, CROT, CRTC1, CSPP1, CST3, CSTPP1, CTNNA3, CTPS2, CUL5, DAAM1, DAPK3, DCTN4, DDAH1, DDTL, DEPTOR,
DERL1, DHDDS, DHX9, DIS3L2, DLG1, DNMT1, DOCK8, DPEP2, DSCAM, DSPP, DST, DSTN, DSTYK, DTD1, DTNB, ECPAS, EEA1, EEIG2, EIF2AK2, ELP2, EMP2, ENO1, ENOSF1, ENOX2, EPC1,
EPCAM, EPHA6, EPHB4, ERBB3, ERBIN, ERRFI1, ESRP1, ETFA, EXOC4, EXT1, FAM120B, FAM222B, FARP2, FBXL17, FBXO34, FER, FLOT1, FMN1, FNDC3A, FOCAD, FOXO3, FOXP1, GAA, GABPB2, GALC,
GALK2, GALNT6, GAN, GATA3, GATAD2B, GFOD1, GINM1, GLG1, GLI3, GNPDA1, GOLIM4, GPATCH8, GPBP1, GPHN, GRB2, GREB1, GTF2I, GTF2IRD1, H2AZ2, H3-3B, HACL2, HADHA, HDGFL3, HEATR6, HECW2,
HELZ, HIBADH, HIF1A, HIP1, HLCS, HM13, HMMR, HNRNPA3, HOOK2, HSPA9, HUWE1, IBTK, IFI27, IFI6, IFITM3, IGF1R, IGFBP5, IMMP2L, INO80, INPP4B, IQANK1, ITCH, ITFG1, ITGAV, ITGB1,
JADE3, JAK2, JARID2, JUP, KAT6A, KDELR2, KDM3A, KDM3B, KDM4C, KIAA0319L, KIAA0825, KIAA1217, KIF4A, KMT2C, KMT2D, KPNA6, KYNU, LDHA, LDLR, LDLRAD3, LDLRAD4, LGALS3BP, LGALS8, LMNA, LONP2,
LRRC58, LRRFIP2, LYPLA1, MAGI3, MALRD1, MAML3, MAP3K1, MAP3K20, MAP3K5, MAPK8, MAST4, MBTPS1, MECOM, MED13L, MGP, MIA3, MINDY3, MKLN1, MLEC, MLLT3, MORF4L1, MPHOSPH8, MPP2, MROH1, MRPS2,
MT2A, MUC1, MYCBP2, MYO6, MYO9A, N4BP2L2, NAA35, NAALADL2, NAMPT, NBEAL1, NCOA2, NCOA3, NEBL, NECAB1, NECTIN2, NEK7, NELFB, NEO1, NFATC2, NHS, NHSL1, NINL, NLK, NME1, NR6A1,
NRBP1, NRCAM, NRDE2, NRIP1, NRP1, NSD2, NSMAF, NUMB, NVL, ODF2, OGA, OLA1, OPA3, OST4, PAAF1, PAFAH1B1, PALLD, PARD3, PARD6B, PARP14, PARVA, PBX3, PCDH7, PDCD4, PDLIM5,
PER2, PHC3, PIBF1, PIP4K2A, PITRM1, PLCG1, PLD3, PLEC, PLEKHA5, PLEKHA7, PLEKHH1, PLXNA3, PLXNA4, POC1B, PPIA, PPIB, PPP1R12A, PPP4R3B, PRKAG2, PRKCH, PRLR, PRPF40B, PTCD3, PTMA, PTPN3,
PTPRK, PYGB, RAB11FIP3, RAB31, RABGAP1, RABGAP1L, RAD18, RAD51B, RAD9A, RALGAPA2, RALY, RAPGEF1, RASGRP1, RB1CC1, RBM26, RBM39, RBM6, REEP3, REEP5, RFX7, RGS6, RHEB, RMDN1, RNASE12, RNF130,
RNF149, RNF169, RNF216, RNF4, RORA, RPL30, RPL4, RPLP2, RPRD2, RPS24, RPS25, RPS6KB1, RPS9, RUVBL2, SCD, SCFD1, SDK1, SEC24C, SEMA3C, SERINC5, SERPINA3, SETBP1, SETD5, SETDB1, SETX,
SFMBT2, SGCG, SHROOM2, SIDT1, SINHCAF, SLC24A3, SLC25A25, SLC35E2B, SLC38A1, SLC38A2, SLC39A11, SLC43A2, SLC4A10, SLC9A1, SMARCA2, SMARCA4, SMARCC2, SMIM14, SMIM44, SMYD3, SMYD4, SND1, SOD2, SOS1, SPATS2,
SPIDR, SPPL2A, SPPL3, SPTBN1, SRPK1, SSR2, STARD13, STAT1, STK24, SYNE2, SYNGR2, SYTL2, TAC4, TANC2, TANK, TAPBP, TBC1D9, TBL1X, TBL1XR1, TCF25, TENM3, TEX14, TFDP2, THADA, THSD4,
TJP1, TLE1, TLK1, TM7SF3, TMBIM6, TMCC1, TMEM150C, TMEM164, TMEM178B, TMEM245, TMEM65, TNKS, TNRC6A, TNRC6B, TOP2A, TOP2B, TOP6BL, TPM4, TPR, TRA2B, TRAPPC9, TRERF1, TRIM27, TRIM56, TTC6,
TUBD1, TUG1, TULP4, UBAC2, UBAP2, UBE2D3, UBE2G1, UBTF, USP13, USP32, USP6NL, UTRN, VCL, VCP, VDAC2, VPS13A, VPS13B, VPS13C, VPS41, VSIG10, WDPCP, WDR37, WDR44, WHRN, WWTR1,
XPO1, XRCC5, YES1, YLPM1, YWHAE, YWHAZ, ZBTB35, ZBTB37, ZBTB7A, ZC3HAV1, ZDHHC20, ZER1, ZFAND3, ZFAND6, ZFP64, ZMYM2, ZMYND8, ZNF148, ZNF236, ZNF331, ZNF566, ZNF586, ZNF638, ZNF710, ZNRF1
